Organism: Homo sapiens
Source: Harmonizome dataset Tahoe Therapeutics Tahoe 100M Perturbation Atlas
Set type: drug perturbation
Association: gene-drug perturbation associations by differential expression of gene following drug perturbation
Measurement: gene expression by RNA-seq

Increased expression (100):
IGFBP3 FRMD4A FTH1 MDM2 GPC6 RPS6 CD44 EXT1 VEGFA RND3 KCNMA1 B2M TNFAIP3 MT2A PLOD2 DCBLD2 HDAC9 ABL2 EGFR IMMP2L SERPINE1 HSP90AA1 SRRM2 ZSWIM6 RPL35A
SPARC RNF213 KYNU RPS19 MGST1 IFI44L CREB5 WDR43 SP100 RPL37A NDRG1 PALM2AKAP2 PDLIM5 PDE4D RPS17 TSHZ2 LOC102724023 PLIN2 INTS6 GOLGB1 HIVEP2 ASCC3 S100A11 MX1 KIRREL3
BCL2L1 CSNK1G1 SEMA4A DGKI OSMR CALD1 LOXL2 TLE4 IFITM3 SHB RAI14 GBE1 RPS23 SON IFIT2 CMIP HLA-B NAV2 CUX1 SEPTIN9 PAX8 RAB7A MSR1 FOSL1 LRRFIP1
BNC2 MCL1 MYOF SFTPA2 AKAP9 RAD51B BPTF TFPI PPIG FBXO22 RIGI EPAS1 CDCP1 TANC2 SAMD4A RPL26 BHLHE40 PRRC2C ZC3HAV1 SRGAP1 EFNA5 PRKCG TBCA MYO1E PGM3

Decreased expression (100):
HSPA5, ASPH, NAMPT, UBC, ARL6IP1, GLS2, CXCL8, PTMA, SOD2, VIM, RHEB, TOP2A, RAD21, HSP90AB1, HNRNPA2B1, JUN, GAPDH, POTEF, DDIT4, RPS27A, APP, NPM1, AKR1B1, NAP1L1, SDCBP,
SPAG9, DENND2B, G0S2, NRP2, OSBPL3, PTPRJ, MARCHF6, HMGB2, ATP1B1, ACSL4, ANKRD10, TMSB10, CADM1, USP3, ANLN, MAP3K2, AP2B1, PTBP3, YWHAZ, UBE2G1, IFRD1, SPTBN1, KDM3A, CALU, EIF4A1,
ZFAND3, LRRFIP2, PALS2, DYRK1A, NUCKS1, GNAS, TMEM263, PKM, DENND4A, CALM2, TBL1XR1, TFG, SMG7, COG5, AHNAK, EEF2, PDIA4, HDLBP, WAC, TKT, HYCC2, QKI, SRPK2, CALR, PRRC1,
NPEPPS, XPO1, RTN4, LAPTM4A, G3BP1, JAK1, TAF1D, ELF3, EIF4A2, RIPK2, COL4A1, SDC4, HMGB1, CAVIN1, TAGLN2, PCBP2, HIP1, ABCA1, GLG1, ALDH1A1, EPS8, ITGAV, AKT3, EPB41L2, YWHAQ

Gene list: TAK-901_A498
TAK-901 perturbation in A498 cell line (Tahoe Therapeutics)
